LJP006 HME1 24H-afatinib-0.37
Homo sapiens, Enrichr library LINCS L1000 Chem Pert

Set type: genes differentially expressed after treatment with a drug or compound
Resource: https://clue.io/

Up-regulated or higher (100):
- ABHD4 (abhydrolase domain containing 4, N-acyl phospholipase B)
- ABLIM1 (actin binding LIM protein 1)
- ADA2 (adenosine deaminase 2)
- ADGRA2 (adhesion G protein-coupled receptor A2)
- ALDH1A1 (aldehyde dehydrogenase 1 family member A1)
- ALDH3A1 (aldehyde dehydrogenase 3 family member A1)
- ALDH3A2 (aldehyde dehydrogenase 3 family member A2)
- ALDOB (aldolase, fructose-bisphosphate B)
- ANXA4 (annexin A4)
- AOC1 (amine oxidase copper containing 1)
- AQP3 (aquaporin 3 (Gill blood group))
- ATP1B1 (ATPase Na+/K+ transporting subunit beta 1)
- BACH2 (BACH transcriptional regulator 2)
- BST2 (bone marrow stromal cell antigen 2)
- C1S (complement C1s)
- CD24 (CD24 molecule)
- CDC20 (cell division cycle 20)
- CDH3 (cadherin 3)
- CEBPD (CCAAT enhancer binding protein delta)
- CES2 (carboxylesterase 2)
- CLU (clusterin)
- COL1A1 (collagen type I alpha 1 chain)
- COL1A2 (collagen type I alpha 2 chain)
- CRISP3 (cysteine rich secretory protein 3)
- CTSA (cathepsin A)
- CXCL2 (C-X-C motif chemokine ligand 2)
- DAB2 (DAB adaptor protein 2)
- DEPTOR (DEP domain containing MTOR interacting protein)
- DUSP1 (dual specificity phosphatase 1)
- EFEMP1 (EGF-like fibulin extracellular matrix protein 1)
- EGFR (epidermal growth factor receptor)
- EPHX1 (epoxide hydrolase 1)
- F2R (coagulation factor II thrombin receptor)
- FOLR1 (folate receptor alpha)
- FZD2 (frizzled class receptor 2)
- GABRP (gamma-aminobutyric acid type A receptor subunit pi)
- GATM (glycine amidinotransferase)
- GCLC (glutamate-cysteine ligase catalytic subunit)
- GLI2 (GLI family zinc finger 2)
- GRN (granulin precursor)
- GSTA1 (glutathione S-transferase alpha 1)
- HLA-B (major histocompatibility complex, class I, B)
- HLA-C (major histocompatibility complex, class I, C)
- HLA-F (major histocompatibility complex, class I, F)
- HLA-G (major histocompatibility complex, class I, G)
- HMOX1 (heme oxygenase 1)
- HSPB1 (heat shock protein family B (small) member 1)
- ID3 (inhibitor of DNA binding 3)
- IFITM1 (interferon induced transmembrane protein 1)
- IGF1R (insulin like growth factor 1 receptor)
- IGFBP5 (insulin like growth factor binding protein 5)
- IGLL1 (immunoglobulin lambda like polypeptide 1)
- KRAS (KRas proto-oncogene, GTPase)
- LAMP1 (lysosome associated membrane protein 1)
- LGALS3BP (galectin 3 binding protein)
- LOXL1 (lysyl oxidase like 1)
- LY6D (lymphocyte antigen 6 family member D)
- LY6E (lymphocyte antigen 6 family member E)
- MATN2 (matrilin 2)
- MYL9 (myosin light chain 9)
- NEAT1 (nuclear paraspeckle assembly transcript 1)
- NOP53 (NOP53 ribosome biogenesis factor)
- NPR3 (natriuretic peptide receptor 3)
- NREP (neuronal regeneration related protein)
- NUPR1 (nuclear protein 1, transcriptional regulator)
- OLFM4 (olfactomedin 4)
- PAPSS2 (3'-phosphoadenosine 5'-phosphosulfate synthase 2)
- PDGFD (platelet derived growth factor D)
- PDK4 (pyruvate dehydrogenase kinase 4)
- PDZK1IP1 (PDZK1 interacting protein 1)
- PEG10 (paternally expressed 10)
- PLAAT4 (phospholipase A and acyltransferase 4)
- PLAGL1 (PLAG1 like zinc finger 1)
- PLBD1 (phospholipase B domain containing 1)
- PLCB4 (phospholipase C beta 4)
- PLS1 (plastin 1)
- PSAP (prosaposin)
- PTCH1 (patched 1)
- RGCC (regulator of cell cycle)
- RHOB (ras homolog family member B)
- RHOV (ras homolog family member V)
- SFRP1 (secreted frizzled related protein 1)
- SLC4A4 (solute carrier family 4 member 4)
- SNHG32 (small nucleolar RNA host gene 32)
- SRRM2 (serine/arginine repetitive matrix 2)
- STK38 (serine/threonine kinase 38)
- TBXA2R (thromboxane A2 receptor)
- TGFB1I1 (transforming growth factor beta 1 induced transcript 1)
- THBS1 (thrombospondin 1)
- TKT (transketolase)
- TLE1 (TLE family member 1, transcriptional corepressor)
- TLE4 (TLE family member 4, transcriptional corepressor)
- TOR1A (torsin family 1 member A)
- TOX (thymocyte selection associated high mobility group box)
- TPP1 (tripeptidyl peptidase 1)
- TRIM16 (tripartite motif containing 16)
- TRIM22 (tripartite motif containing 22)
- TSC22D3 (TSC22 domain family member 3)
- UCHL1 (ubiquitin C-terminal hydrolase L1)
- VCAN (versican)

Down-regulated or lower (55):
ACSL1 ALOX5AP AREG ARL4C BCL2A1 CADM1 CDC42 CEP15 CHST11 CSGALNACT1 CXCL1 CXCL8 DDX3Y DHRS2 DOCK4 DUSP4 DUSP6 ETV1 EVI2B FDFT1 G0S2 GRB7 IGHM IL13RA2 IL1B
KDM5D LPXN LSM5 MICAL2 MIOS MMP1 MMP3 MREG PDE4B PFDN4 PKIA PLAT PTGS2 PTHLH RAD51C SH2B3 SLC20A1 SNAP25 SNX10 SOX9 SRGN SRPX STEAP1 STK17A STX1A
SYNE3 TFPI2 TM4SF1 TMEM158 TNC
